Organism: Homo sapiens
Source: Enrichr library Sciplex Drug Perturbation Signatures 2025
Set type: genes differentially expressed after treatment with a drug or compound
Resource: https://jaspar.elixir.no/

Up-regulated or higher (500):
ABCA12, ABCF2, ABTB2, ABTB3, ACAP2, ACER2, ACLY, ACO2, ACOT13, ACSS2, ACTG1, ACTN4, ACTR1A, ADAM10, ADAM17, ADAR, ADGRV1, ADORA2B, AEBP2, AHCTF1, AHNAK, AKAP9, AKR1B1, AKR1B10, AKR1C1,
AKR1C3, ALDH1A1, ALDH3A1, AMBRA1, ANKFY1, ANKLE2, ANKMY2, ANKRD13C, ANKRD28, ANXA1, ANXA2, AQR, ARHGAP12, ARHGAP18, ARHGAP24, ARID4A, ARL4C, ASPH, ASTN2, ATAD1, ATG4B, ATOSA, ATP5F1B, ATP6V0D1, ATP9B,
ATRAID, ATXN2L, ATXN7L1, B3GALNT2, B4GALT1, B4GALT5, BASP1, BAX, BAZ2A, BAZ2B, BBX, BCL2L1, BDNF, BLTP1, BOD1L1, BOP1, CA8, CALR, CAMK2G, CAPN2, CAPNS1, CARMIL1, CAV1, CAVIN1, CCDC91,
CCNB1IP1, CCND1, CCND3, CCNI, CCNK, CCT3, CCT7, CD44, CDC42BPB, CDK6, CDPF1, CDV3, CEACAM6, CELF1, CEMIP2, CENPB, CHKA, CHST11, CIZ1, CLPX, CLU, CMIP, CNNM1, CNOT1, CNOT4,
COL4A6, COL5A2, COPA, COTL1, COX6B1, CPEB2, CPEB4, CRIM1, CSTF3, CSTPP1, CTPS1, CTSD, CUEDC1, CWC25, CWC27, CYB5B, DCBLD2, DDX52, DGKE, DHCR7, DHX36, DLGAP4, DNAJB6, DNAJC5, DNM1,
DOCK10, DOCK3, DPP9, DUSP16, DYNC1H1, EDC3, EEA1, EFTUD2, EGFR, EGLN1, EIF2AK4, EIF3A, EIF3B, EIF3I, EIF3K, EIF4A3, EIF4G3, EIF5, EIF5B, EMP1, ENO1, ENTPD5, ENTPD6, EPB41L1, EPC2,
EPRS1, ERC1, EREG, ERGIC1, EVA1C, EXT1, EYA4, FAM107B, FAM13B, FAM193A, FAT1, FBXO22, FDFT1, FER, FKBP4, FLNA, FLNB, FOXO1, FRMD5, FRS2, FUT8, G3BP1, GALK2, GALNT15, GALNT2,
GAPDH, GCNT2, GDF15, GLI2, GLIS3, GLYAT, GNL3, GPAT3, GPC6, GPHN, GPRC5A, GPRC5C, GULP1, H1-10, HACD3, HCFC1, HERC4, HHAT, HIF1A, HKDC1, HMGA1, HMGCS1, HMOX1, HNRNPU, HPCAL1,
HSD17B12, HSDL2, HSP90AA1, HSP90AB1, HSPA5, HYCC2, HYKK, IER3, IL10RB, IMMP2L, INVS, ITGA2, ITGA6, ITGB5, ITPR1, KITLG, KPNA6, KRT18, KRT19, KRT7, KRT8, KRT81, KTN1, LARP4, LASP1,
LCMT1, LDHB, LHFPL2, LITAF, LMBR1, LMNA, LOC112694756, LPIN1, LRMDA, LRPPRC, LRRFIP1, MAGI2, MAML3, MAP1B, MAP2K2, MAP2K5, MAP3K8, MAP4, MAP4K4, MARCHF8, MARK2, MARK3, MBNL1, MBOAT7, MBTPS2,
MDM2, MED12, MEF2A, MEIS3, METTL15, METTL2B, MGAT5, MIB1, MKLN1, MLPH, MMP7, MON2, MPG, MPRIP, MRPL41, MRPS34, MSMO1, MTCL1, MTDH, MTHFD1L, MTMR14, MTMR3, MYH9, MYO1B, MYO1E,
MYOF, NAA25, NAP1L1, NAT10, NCOA3, NDUFS1, NEBL, NEDD4, NETO2, NF1, NFAT5, NHP2, NHSL1, NME1, NOLC1, NPEPPS, NQO1, NR5A2, NRCAM, NRG1, NRP2, NTN4, NUAK2, NUDCD3, OAS1,
OAZ1, OSBPL10, PA2G4, PACSIN2, PALB2, PAPPA, PARD3, PCBD1, PCYT1A, PDCD6IP, PDE4B, PDE7B, PEAK1, PFKP, PFN1, PHACTR2, PHB1, PHF3, PHLDA3, PIGF, PIK3C2A, PKM, PLEC, PLK2, PNN,
PNPT1, POLR1A, POTEF, PPDPF, PPP1CA, PPP3CA, PRAG1, PRDX3, PRKX, PROCR, PRRC2B, PRSS23, PSMB4, PSMD1, PSME4, PTGES2, PTGS2, PTMS, PUF60, PUM1, PYGB, QKI, RAB10, RAB3B, RABGAP1,
RANBP2, RBM47, RDH10, RDH11, RESF1, REST, REXO2, RGS17, RIPK2, RNF10, RNF103-CHMP3, RNF217, RPL19, RPL27A, RPL37A, RPL39, RPL7A, RPL8, RPLP1, RPLP2, RPS11, RPS12, RPS13, RPS4X, RPS6KC1,
RPS8, RRM2B, RRP7A, RTN4, RUNDC1, S100A4, S100A6, SART1, SBF2, SCGB1D1, SEC11A, SEC14L4, SEC31A, SEC62, SERPINE1, SERPINE2, SERTAD2, SET, SH2D4A, SHKBP1, SHTN1, SIL1, SLA2, SLC27A2, SLC38A1,
SLC38A2, SLC38A6, SLC39A10, SLC39A14, SLC6A6, SLC7A5, SMAD3, SMARCA1, SMARCA2, SMYD3, SNRPB, SQSTM1, SRC, SREK1IP1, SRFBP1, SRGAP2, SRP68, SRP72, SRPK2, SSRP1, STAT3, STAT6, STOM, STT3B, SUPT5H,
SYMPK, SYT1, TANC1, TAOK1, TAPBP, TARBP1, TASOR2, TASP1, TBC1D5, TCF7L2, TEAD1, TFPI2, TGFBR3, THRAP3, TIGAR, TKT, TLE1, TLN1, TM4SF1, TM7SF3, TMEM120B, TNFRSF10B, TNFSF15, TNS3, TOB1,
TOP2B, TOX4, TPD52, TPD52L2, TPI1, TRAK2, TRAM1, TRIB3, TRIM28, TRIML2, TRIO, TTC27, TUFM, TXNRD1, U2SURP, UBB, UBE2H, UBE2I, UBE4B, UBTD2, UCHL1, UGDH, UNC5D, URGCP, USP22,
USP53, USP7, UTP20, VAPA, VCP, VIM, VPS13B, VWA8, WNT7B, XPR1, XRCC6, YARS1, YBX3, ZBTB38, ZBTB4, ZC3H3, ZC3H8, ZDHHC5, ZFAND5, ZMYM4, ZMYND8, ZNF251, ZNF407, ZNF507, ZNFX1

Down-regulated or lower (499):
AAK1 ABCC3 ABCC4 ADGRG6 AGAP1 AGR2 AHCYL1 AHI1 AKAP1 AKAP10 AKAP13 AKR1C2 AKT3 ALDH3B1 ALG8 ANAPC11 ANK3 ANKRD17 ANKRD30A ANKRD44 ANXA4 APBB2 ARFGEF1 ARHGAP11A ARHGAP11B
ARHGAP26 ARHGAP35 ARID4B ARIH1 ARL15 ARMH3 ASH1L ASH2L ASPM ATAD2 ATAD5 ATL2 ATP2A2 ATP2B1 ATP9A ATRN ATXN1 ATXN2 AVPI1 BAIAP2L1 BCAS3 BICC1 BLM BMPR1B BRAF
BRCA1 BRD4 BRIP1 BTBD7 BTBD9 C5 CA12 CACNA1D CACNA2D1 CADM2 CALM1 CAMK1D CAMK2D CAMKMT CASP8AP2 CBX5 CCDC57 CCSER2 CD99L2 CDC27 CDK5RAP2 CDR2 CENPE CENPF CENPK
CENPN CENPP CEP112 CEP128 CEP350 CEP55 CEP89 CGGBP1 CHCHD3 CHD1 CHD3 CHD9 CKAP5 CLASP1 CLASP2 CLINT1 CLSPN CNKSR3 CNTN1 CNTNAP3B COPG2 CP CPLANE1 CPLX2 CREM
CRLF3 CSGALNACT1 CTNNB1 CTSB CUL5 CUX1 CYBA CYP20A1 CYP24A1 CYP2S1 CYRIB DBF4B DCAF6 DENND5B DHDDS DIAPH3 DLG5 DOCK1 DTL EARS2 ECT2 EHBP1 ELF2 ELF3 EML4
ENAH EPB41L4A EPDR1 EPHX1 EVL EXO1 EXOC5 EXOC6 FAF1 FAF2 FAM13A FAM168B FAM171A1 FAM177A1 FAM222B FANCA FANCC FANCD2 FANCI FANCL FBXL2 FBXL20 FGA FGB FGG
FHIT FILIP1 FN1 FOCAD FOSL1 FOXP1 FRMD3 FTL FTO GABRB3 GALNT10 GCC2 GCLM GCN1 GDNF GEN1 GFM1 GINM1 GINS1 GMDS GNPDA1 GNS GPATCH8 GPCPD1 GPR107
GPRIN3 GRAMD1A GSK3B GSR GTF2IRD1 GTSE1 H2AZ2 HACD2 HDAC8 HIP1 HIPK2 HJURP HMMR HNF1A HOMER2 HOXB3 HP1BP3 HSP90B1 IGF2BP3 IGFBP4 INO80 IPO7 ITGB1 JMJD1C KCNT2
KIAA0319 KIAA0319L KIF11 KIF13A KIF13B KIF14 KIF18B KIF23 KIF4A KLHDC10 KMT2A KMT2E KNTC1 KPNB1 LAMA5 LAMB1 LAMC1 LARGE1 LARP4B LCOR LDLR LDLRAD4 LGR4 LMNB1 LONP2
LPAR1 LPGAT1 LPP LRBA LRCH3 LRIF1 LRP10 LRP6 MACROD2 MAN2C1 MAP3K20 MAP4K3 MASTL MBTD1 MCU MED13L MEGF8 MELK MGST1 MIS18BP1 MKI67 MMS22L MORF4L1 MPHOSPH9 MRPL13
MRTFA MSH2 MTUS1 MUC5AC MUC5B MUSK MYADM MYO10 MYO19 MYO1D MYO6 NBEA NBEAL1 NCAPD2 NCAPG2 NCOA1 NCOA2 NEDD4L NEIL3 NEO1 NFATC2IP NFIA NKTR NR1D2 NR2C2
NR3C1 NR6A1 NRIP1 NRP1 NSD3 NSMCE2 NUCKS1 NUMB NUP107 NUP98 OLA1 OPA3 OPHN1 OTUD7B P3H4 PAICS PALLD PAN3 PANK2 PARD3B PATJ PBX1 PCDHB16 PCED1B PCNX4
PDE10A PDE3A PDE4D PDE8A PDLIM5 PDS5A PDXK PDZD8 PHC3 PHGDH PHIP PHKB PHLPP1 PICALM PIR PITPNA PLCB1 PLD5 PLEKHA5 PLEKHA6 PLEKHH2 PLS1 PM20D1 POGZ POLA1
POLA2 POLK POLR1B PON2 PPARA PPP1R13B PPP1R21 PPP6R3 PRC1 PRDX1 PRIM2 PRKCA PRKCE PRKCI PRKCSH PRKDC PROS1 PRR11 PSD3 PSIP1 PTBP2 PTGR1 PTK2 PTPRG PUM2
R3HDM1 RABGAP1L RACK1 RAD51B RAP1B RAPGEF1 RARRES1 RASAL2 RBFOX3 RBL1 RBM39 RBM6 RBMX RBPMS RCOR1 RERE RGS3 RHOBTB1 RHPN2 RIOK3 RNASE1 RNF115 RNF19A RNF213 RNF38
ROCK1 RPL13A RPL15 RPL28 RPL29 RPL30 RPLP0 RPS16 RPS17 RPS2 RPS5 RPS6KA3 RRM1 RSF1 RUFY2 SCAF8 SCD SCMH1 SCN8A SCN9A SDCCAG8 SEPTIN9 SERINC5 SESTD1 SETD5
SFTPA2 SGO2 SH3PXD2A SHANK2 SHLD2 SIPA1L3 SKA2 SLC12A2 SLC20A2 SLC23A1 SLC35B4 SLC41A2 SLC45A4 SLC71A2 SMC1A SMC4 SMIM14 SMURF2 SNAP25 SNX29 SON SOX12 SP3 SPC25 SPG11
SPIDR SPPL2A SPRED1 SRRM2 SSH1 SSH2 STAG2 STIL SYAP1 SYNE2 TACC1 TACC2 TAF15 TAOK3 TBC1D16 TBX18 TCF12 TENT2 TGOLN2 THOC2 THSD4 THSD7A TICRR TM9SF4 TMEM245
TMEM87A TMOD3 TMPO TOM1L1 TOP2A TPM4 TPT1 TPX2 TRA2B TRAPPC9 TRIM24 TSEN2 TTC21B TTC28 UBR5 UCK2 UGGT1 UNC13B UNC93B1 URI1 USP25 USP3 USP32 USP34 USP37
USP9X VASP VCAN VMP1 VPS53 VRK1 VSIG10 WDPCP WDR20 WDR33 WDR62 WWOX WWP1 WWTR1 YWHAB YWHAE ZBTB20 ZCCHC7 ZNF207 ZNF367 ZNF398 ZNF518A ZNF638 ZNF644

Gene list: A549 2-METHOXYESTRADIOL 10UM 24H
